# BRD-K79090631_CGP-60474_HA1E_24_h_1.11_um

Organism: Homo sapiens
Source: Harmonizome dataset LINCS L1000 CMAP Signatures of Differentially Expressed Genes for Small Molecules
Set type: small molecule perturbation
Association: gene-small molecule associations by differential expression of gene following small molecule perturbation
Measurement: gene expression by L1000 assay

Increased expression (396):
SCG5, CXCL13, SFRP4, TCEAL9, TMT1A, ARHGAP32, METRN, RNF128, FGFR1, HLA-DQA1, FRY, BLNK, CERS2, EGR1, CD44, PLA2G2A, COL5A2, ACOT7, GZMA, RAP1GAP, LTBP1, GYG2, SIK1, COL18A1, SELENBP1,
SERPINA1, DLK1, GLUL, CLCA1, ASAH1, PRPF4, PGGHG, FBLN1, VSNL1, TFDP2, COL4A5, SPDEF, SOX2, ZBTB35, PTPRC, PTN, FOXF1, IGL, TNNT1, ERAP1, TSPAN7, COL1A2, CXCL10, CD3D, IGFBP2,
C7, FOSB, IL7R, COL4A6, TREM2, COLEC12, ODC1, PRKCB, CILP, GM2A, P2RX5, LDOC1, COL21A1, TPSAB1, CHN1, CD302, RAMP1, SFTPA2, GOLIM4, CHI3L1, PON2, TXNIP, SFTPC, MAN1C1, MGLL,
AQP9, CDC50B, H2BC21, SULF1, CFD, PTGDS, ANGPTL2, ECM1, CP, G0S2, PLIN1, ANOS1, CD9, GALNT12, IL6R, FHL1, ITGB2, PCSK1, HDGFL3, PDK4, EGFL6, GPM6A, CPE, BTG2, ENPP2,
A2M, RHOBTB3, HSD11B1, CALD1, CTSO, ARL4C, EXPH5, TRAK2, ADIRF, EPHX1, CARMIL1, PSENEN, PLS1, MAGI2, TSPAN13, RGCC, ASRGL1, DUSP6, LGALS3, CKB, SERPINA5, ETV1, GRIA2, ABCB1, PCK1,
SELENOP, CDH11, IFI30, PHKA1, PDIA3, IFI6, C3, ALDH5A1, PCDH17, TTC3, CHST1, SSPN, CCL5, MEF2C, CPM, HIP1, COXFA4L2, LAMP5, GOLGA8H, H1-2, PDGFRA, DENND1B, KCNJ2, FXYD3, CAST,
SLA, CAP2, MEIS2, NRP1, SHTN1, HGF, FAM8A1, MAGEA3, CREG1, MAN1A1, XIST, MMP9, GPM6B, PLTP, ESR1, MAOA, CXADR, F13A1, SST, CD84, NOTCH3, SH3BGRL, CPD, BIK, CSTA,
CYLD, SLC1A3, KRT19, ZNF652, VAMP2, JAG1, CERS6, TIMP3, LGALS3BP, IFIT1, CXCR4, ARHGAP25, CD8A, SPON1, HCLS1, MAP7, GHR, YME1L1, TUSC3, ECM2, PRKAR2B, DNAJC12, SORD, SHC1, MSRB2,
C1QB, LPXN, ZNF264, DNPH1, SLC6A8, SHANK2, ITGA8, APLP2, WNT5A, CA2, ADCY1, NEBL, ADH1B, COL14A1, DICER1, 1060P11.3, WFDC2, TXNL4B, MECOM, ISYNA1, ABCA1, EPAS1, FLRT2, TWIST1, GUSBP3,
CD2, LAMP3, RCAN2, PLEKHB1, MME, SERPING1, TPM4, AQP1, CD74, COL6A1, NTS, CTSZ, MMP12, SNX10, GPR37, G3BP1, TOX, XAF1, PRF1, EIF4G3, MT1E, RAI2, PCOLCE, IL1A, TMEM158,
FABP4, STC1, DAD1, ZNF331, ZSCAN18, VEGFA, REL, FCER1G, ENO2, NR2F1, NUCB1, SPINT2, BCL11A, CAPG, HERPUD1, CDC42, PLBD1, TBC1D9B, ITM2A, SCGB2A1, IFIT2, ADIPOQ, S100A9, CETN2, STEAP1,
BACE2, SCARB2, JADE2, C1QA, EPHA4, PLVAP, SCPEP1, GSN, ALDH2, LYZ, TMEM47, IL1R1, VSIG4, SCGB1A1, CLU, RARRES2, MXRA5, TGFB1, AKR1C3, PLPPR4, ENPP4, FMO2, FOLH1, THY1, COL6A3,
SPON2, TGFBR3, SMA4, PLS3, BCHE, EFEMP1, NR4A2, NDN, RBP1, IDS, HTRA1, PCOLCE2, DMTF1, ADAMTS1, ENPEP, MAN2B1, CA12, H2BC12, IQGAP1, ERBB4, HLA-B, LOC100272216, HLA-G, TYROBP, HLA-F,
HMGN5, MXRA7, VWA5A, IL13RA2, PEG3, MYRF, BSCL2, CRTAP, CXCL9, ADD3, SERPINF1, PLCB1, LYN, MXI1, RBP4, ASPN, MEIS1, S100A8, DACH1, BSG, CES1, APOC1, TXN, FOS, PERP,
MAPKAPK3, IFITM1, ATP2B1, NQO1, COL3A1, LDB2, TF, BEX3, ADAM12, GPNMB, CAV1, SH2D1A, SPARCL1, RGS5, TPP1, EPCAM, CTTN, RSAD2, COL11A1, SCG2, ANXA1, SPP1, APOE, TRBC1, EIF5A,
WIF1, IDO1, FOLR1, H2BC5, ITM2C, CYP2J2, MSX1, ECHDC2, RGS16, ACKR3, CTSK, NID1, CADM1, BPIFA1, CTSC, SEL1L3, MCUR1, FGFR3, ORAI2, HSPB8, HLA-C

Decreased expression (245):
SUV39H1, OXA1L, KCTD12, IVNS1ABP, PCM1, CENPU, PDHX, WSB1, CRK, DCK, DKK1, TLE4, RARRES1, ST6GAL1, RAN, TUBB3, TBC1D4, CALML5, SLC6A14, FOXO1, TFAP2C, IRS2, MACF1, USP1, LXN,
HNRNPD, TUBB4B, MRPS16, HOXA10, ALDH1A1, SRGN, ZNF185, HSPA6, RRAS2, IDI1, PLCB4, CYP1B1, MTUS1, LDLR, ACOT9, SNRPB2, SGCE, TGFB1I1, MCM5, PHLDA1, SLC16A3, NET1, TFPI2, VDAC1, TLE1,
HNRNPDL, CDC25B, PDGFC, ATP1B1, YWHAH, KRT10, TPM1, UBAP2, CEACAM5, YTHDF1, MICAL2, AHNAK, GYG1, DLC1, MTHFD2, IGF2BP3, UBE2C, TNFRSF11B, CCNA2, SMC4, IER5, COA3, RRS1, OPN3, KRT7,
NID2, UBE2I, KLK5, PARP2, MGP, KPNA2, GABRP, NEFH, H2AX, TIPARP, KLK6, FZD7, NXN, PLPP3, SACS, SLC7A1, KEAP1, GNG11, KRT15, FOSL1, DNAJB1, S100A7, HSPA8, CYTL1, JPT1,
SNRPB, MBNL2, TIMM9, CXCL14, SEC14L1, AURKA, TRAPPC3, MRPS2, EEF1D, PCNA, UBE2S, SFRP1, SPOCK1, NFKBIA, LAPTM4B, SMCO4, TMX4, APEX1, TCIM, BNIP3, CD24, TM4SF1, VAPA, AKR1B1, ABL1,
IDH3B, CENPA, USP22, BTG1, PACSIN2, ASPM, ARHGAP29, H2AZ1, CKS2, IGFBP4, CDC20, GTPBP8, NTRK2, TUBA4A, HEATR1, EIF4E, PUF60, PKM, SAP30, SCGB2A2, TP53, KRT17, FILIP1L, FHL2, DEFB1,
NARF, CDKN3, EIF3F, HDAC2, DEGS1, PROM1, MALL, KRT23, LASP1, HMOX1, HMGB2, NRN1, ARHGDIB, PCLAF, CCNB2, IARS2, SCD, MARCKS, VAPB, GRSF1, PLK1, MYBPC1, KIF14, PLK2, MBNL1,
RNPS1, ARFIP2, HOXC6, PAX8, MCAM, PACSIN3, HOXA5, BIN1, NOP56, FGG, DLGAP5, MAFF, MET, RCHY1, CDC42EP3, CHERP, HMGCS1, L1CAM, YWHAE, CNOT7, XBP1, DNAJC9, RAE1, SMAD7, ZDHHC6,
TNFRSF10B, POP4, NDRG2, CLTA, RRM2, FABP7, TCN1, RASA1, TYMS, KRT6B, CRYAB, LTF, S100A6, SPDL1, RAD23B, GINS1, CDH2, SCAND1, LRP4, TPX2, INHBB, KRT14, CD58, KPNB1, POU2AF1,
PTX3, RACGAP1, PNP, SYNCRIP, MELK, FGB, PEG10, FBL, DNAJB6, NUP62, INSIG1, ADGRG2, GLS, RET, PFKP, NNMT, LSM6, TXLNA, PSMG1, MKI67
